Organism: Homo sapiens
Source: Enrichr library LINCS L1000 Chem Pert
Set type: genes differentially expressed after treatment with a drug or compound
Resource: https://clue.io/

Up-regulated or higher (130):
KCNJ5, ADCY9, FRS2, ZNF768, DDX31, MAP2K2, FBXO9, CEP164, CNPPD1, CRIPT, IFT74, ADGRE5, NCR3, ITIH4, ELP4, CYP1A2, ATP2C1, OGFOD1, XRCC4, COPS7B, CFH, UBQLN2, ACAA2, PPP3R1, ETV2,
RTN3, ENSA, HLA-DRA, AAMDC, PPIA, KAT8, COL11A1, ENDOU, ARHGAP19, TGOLN2, PTMA, INVS, REEP4, HAVCR1, NPEPL1, COL16A1, ESR1, MT1G, COPS8, ECEL1, TDRD3, TANC2, CEP68, MEIS3P1, A4GALT,
SYNRG, FERMT2, EDA, HTR5A, NBR1, CDK10, APMAP, ADAMTS8, MIA2, MSX1, PMEPA1, PLPBP, CLU, PMM2, TBC1D1, ACSL1, NPHP4, HUS1, DST, GHR, ARID5B, NR4A1, NPM1, TALDO1, NOP14-AS1,
MTMR7, IFT122, PBX1, NCK1, ERBIN, EAF2, AAK1, C1orf35, XIST, ADCYAP1, ZNF33B, APOE, INHBE, ASMTL, HUNK, CDH6, BAIAP2, DDB2, LDHA, TMEM230, KLHL26, CA5BP1, ARHGAP22, ATP6V0A2, PPFIBP2,
ZNF512B, TRIM13, CYP2E1, TLCD3A, IL16, PPIG, CPN2, GOLGA2, SYK, DTNA, ARIH1, CAV2, EIF3B, PPP1R17, GUF1, LHCGR, CRLF1, TADA3, CORO1A, CDKN2A, DUSP22, CNOT6, EFNB2, LOXL1, TGFB2,
MOCS2, PRPF18, L1CAM, H2BC8, DR1

Down-regulated or lower (136):
AAK1 ABCC6 ABCF3 ACTB ACTR5 ADAM5 ADCY1 AKR1C1 ALAD ALDH9A1 ALOX12 ALOX12B AMD1 AMIGO2 AMZ2 ANKRD12 ANXA5 APOC4 APOL5 ARHGAP35 ARL1 ASB1 ASGR2 ASMT ATP2A3
ATP5MJ ATP6V0C ATP6V1D ATP8B4 BABAM2 BAD BCLAF1 BLK BRCA2 BTC C22orf31 C2CD2 CADM4 CALR CAPNS1 CAPRIN1 CASKIN2 CASP10 CBLB CD47 CD81 CD86 CDC123 CDC14A CDH18
CDKL5 CEACAM21 CES3 CHD7 CHD9 CHI3L1 CHRNA4 CIAO3 CIB2 CLN3 CRB1 CYP1A1 DAXX DDOST DDR1 DDX27 DEGS1 DIAPH2-AS1 DIP2A DNAJC1 DNAJC4 DNASE2 DNPH1 DOK2 DOK4
DRD1 DUSP3 DYNLL1 EED EFCAB14 EGFR EID1 EIF4EBP1 EP300 EPX ESRRA FBXW7 FERMT2 FGF18 FKBP4 FLJ11292 FOLH1 GABBR1 GABRG2 GABRR2 GFI1B GIP GK GNB3 GNG11
GNPDA1 GPX7 GTF2A1 GUCY1A2 HCG4 HLA-DMA HROB KIFBP KNOP1 LAGE3 LSR MAP1LC3B MYL9 NIBAN1 NTRK2 NUSAP1 OXCT1 PARP2 PLK1 POP4 PTPRC RAB27A RFX5 RRN3 RTL10
SOCS2 SPAG7 ST3GAL5 STAT5B TGFBR2 TIMM17B TLE1 TPM1 TXNL4B ZC2HC1C ZNF862

Gene list: CPC014 MCF7 24H-BRD-U25771771-10.0
